Organism: Mus musculus
Source: Enrichr library TF Perturbations Followed by Expression
Set type: genes differentially expressed after knockdown, knockout, mutation or overexpression of the named gene
Resource: http://www.ncbi.nlm.nih.gov/geo/

Up-regulated or higher (263):
Abcb4 Abcd1 Abcg1 Abhd17a Ablim1 Actb Adamts7 Adgre5 Ahsp Akap12 Ankrd13a Anxa1 Anxa11 Arf1 Arhgap21 Arhgap27 Arhgap45 Arhgdia Arhgdib Arhgef1 Arpc2 Atp13a2 Atp1b1 Atp1b3 Atp5mc3
Azin1 B2m B3gnt2 Bach2 Bckdha Blk Blnk Camp Capns1 Cbfa2t3 Cbfb Cbx4 Ccnd3 Cd177 Cd19 Cd38 Cd47 Cd52 Cd72 Cd79a Cdc42ep3 Cep250 Chchd10 Clec2d Clic1
Clk1 Cmtm7 Col5a3 Coq7 Coro1b Cotl1 Crip1 Csde1 Csrp2 Cst3 Ctdsp1 Ctdsp2 Ctsb Ctse Cxcr4 Cxxc5 Cyfip2 Cytip Dbnl Ddit4 Ddx17 Dennd5a Desi1 Dgka Dnajc7
Dnajc8 Dock2 Edem3 Eef1a1 Eef2 Eif4a1 Elane Elovl5 Emp3 Endou Eno1 Ero1a Etfb F13a1 F5 Fbxl12 Fcgr2b Fcrla Fermt3 Flnb Fmnl1 Foxo1 Foxp1 Fth1 Fus
Gapdh Gemin7 Glcci1 Gna11 Gpam Gpsm3 Gpx4 Gstt2 H2ax H3f3a Hdac5 Herpud1 Hibadh Hmbs Hsd17b11 Dap Icam2 Idh2 Igll1 Il2ra Il7r Inpp5k Irf4 Iscu Itm2b
Kdelr1 Klf13 Kpna2 Lamp1 Laptm5 Lcn2 Lgals1 Lgals9 Lmo4 Lsp1 Ltf Macroh2a1 Maf1 Mbnl1 Mef2d Mir142 Mki67 Mknk2 Mmp11 Mgat1 Morf4l1 Mpc2 Mpo Psap Mtss1
Myb Mylip Myo1c Myo7a Napsa Ncf4 Neat1 Nfkbia Nnt Nop10 Cnp Nr1h2 Nr1i3 NR1I4 Nup210 Oaz1 Pabpn1 Paip2 Pgls Pglyrp1 Pip5k1c Pld4 Plin3 Pold1 Polr2a
Ppp2r5a Ppt1 Prep Ptk2b Ptma Ptp4a3 Pycard Rab5c Rag1 Rag2 Raly Ramp1 Rbm7 Rela Rexo2 Zfp36 Rnf167 Rnf181 Rnf187 Rplp1 Rps23 Rrm2b Rsph9 Rsrp1 S100a11
S100a8 S100a9 S1pr4 Saraf Sash3 Sbk1 Scap Sdc1 Selenow Selplg Sh3bgrl3 Slc16a1 Slc25a3 Slc25a37 Slc30a5 Slc37a4 Slc44a2 Smarca4 Smim14 Snx17 Sorl1 Srgn Srsf5 Stard10 Sting1
Stk10 Stk38 Sun2 Syk Tcf3 Tcirg1 Tecr Themis2 Tifa Tle5 Tma7 Tmem229b Tmem71 Tnfrsf13b Tnfrsf19 Tpt1 Trim11 Trim25 Tuba1b Tuba4a Txndc5 Txnip Tyrobp Ubald2 Ube2s
Ucp2 Unc93b1 Uqcrb Vamp1 Vpreb1a Wasf2 Xrcc6 Ybx3 Ywhaz Zbtb18 Zc3h11a Zdhhc14 Zmpste24

Down-regulated or lower (253):
Acp5, Akr1a1, Aldh2, Aldoa, Arpc3, Arpc5l, Atl2, Atm, Atp2a3, Atp5f1e, Atp5mf, Atp5pd, Atp6ap1, Banp, Blvrb, Brwd1, Btg1, Btg2, Cables2, Calm1, Calr, Camk2d, Cct2, Cct5, Cd180,
Cd37, Cd53, Cd74, Cd79b, Cd93, Cd99, Cdc25b, Cdk2ap2, Cfl1, Chchd2, Chmp2a, Chordc1, Cib1, Clta, Cmpk1, Cnn3, Cops9, Coro1a, Cox4i1, Cox6b1, Cox7a2, Ctss, Ctsz, Cyrib, Dhx40,
Dnaja1, Dok3, Dusp2, Dusp6, Dynll1, Dynlt3, Eef1b2, Egln2, Egr1, Eif3d, Eif3e, Eif3f, Eif3g, Eif3h, Eif3i, Eif3k, Elk4, Elob, Emg1, Emid1, Ero1b, Esd, Ets2, Evi2b, Fam117a,
Fau, Fos, Fryl, Gadd45b, Gadd45g, Gas5, Gdi1, Gga2, Gpbp1, Grk2, Grk6, H1f2, H2ac25, H2bc13, H4c3, Hax1, Hck, Hint1, Hip1r, Hmgn1, Hnrnpc, Hnrnpm, Hsp90ab1, Hspa2, Hspa5,
Hspa8, Hsph1, Ifi209, Ifi30, Ift22, Ighm, Igkj1, Il12a, Irf8, Itpr3, Jun, Jund, Klf2, Limd1, Lpxn, Lsm3, Lxn, Ly6d, Ly86, Lyn, Lynx1, Map4k1, Mbd4, Mdh2, Mlxip,
Mrfap1, Ms4a1, Mycbp2, Myl4, Myl6, Myo1g, Naca, Ndufa11, Ndufa2, Ndufa3, Ndufa6, Ndufb11, Ndufb5, Ndufb8, Ndufs2, Ndufs8, Nedd9, Ngdn, Nme2, Nop53, Npc2, Npm1, Tec, Otub2, Pabpc1,
Pafah1b3, Pdia3, Pfn1, Plac8, Plcg2, Pnp, Pold4, Polm, Polr2g, Polr2k, Pou2af1, Psmb3, Pten, Ptgr1, Ptpn6, Ralgps2, Rchy1, Rere, Rfx5, Rgs10, Rgs2, Rhob, Ripor2, Rpl10, Rpl13,
Rpl13a, Rpl18, Rpl19, Rpl21, Rpl23a, Rpl24, Rpl26, Rpl27, Rpl27a, Rpl28, Rpl3, Rpl34, Rpl35, Rpl35a, Rpl36, Rpl36al, Rpl36a, Rpl39, Rpl4, Rpl41, Rpl6, Rpl7, Rpl7a, Rpl8, Rpl9, Rplp2,
Rps11, Rps15, Rps15a, Rps17, Rps20, Rps21, Rps24, Rps25, Rps26, Rps3, Rps5, Rps8, Rps9, Rpsa, Sdc4, Sec61g, Selenop, Selenot, Serp1, Sesn3, Slamf9, Slc15a4, Slc1a5, Smap2, Snhg8,
Snrpg, Sox4, Spg21, Spib, Srp14, St6gal1, Stambpl1, Swap70, Syvn1, Tes, Tgfb1, Thbd, Tmem50b, Tmprss3, Tmsb4x, Tnfrsf13c, Tnk2, Traf3ip2, Traf5, Tram1, Trib2, Trim17, Vars1, Vpreb3, Was,
Yeats4, Zfpm1

Gene set: POU2AF1 MUT MOUSE GSE12356 CREEDSID GENE 598
Study: GSE12356
